sulfathiazole-1963
Homo sapiens, Harmonizome dataset CMAP Signatures of Differentially Expressed Genes for Small Molecules

Set type: small molecule perturbation
Association: gene-small molecule associations by differential expression of gene following small molecule perturbation
Measurement: gene expression by microarray

Increased expression (98):
ZNF783, CCZ1B, SRCAP, ENOX2, GBP2, CADM3, HFE, PDZD7, ZSWIM1, CD2BP2, PVR, FAM53B, SRSF11, CIDEC, ITGB1BP1, NAP1L4, GPR20, ENOSF1, ELOVL6, GK, PIK3C3, RBFOX2, DBF4B, NFATC1, NAB2,
MID2, GALNT11, TINF2, TERT, NR4A1, IGHM, TNFRSF21, KCNQ1, SLC49A3, USF2, RGS1, RAD54L2, MST1, MNS1, MZF1, LETM1, UBXN6, ANKRD12, NCR2, PDCL, AHCYL2, IFITM3, MRC2, TRIP10, NAPG,
CARTPT, ICAM1, H4C11, FER1L4, TYR, CHD3, MICA, SAG, ZNF224, TNK2, MASP2, ELF3, TPCN1, DEAF1, MAST2, YKT6, DBP, STX2, ASAP1, RPE, DERL2, NAAA, YJU2, GTF3C1, PLCD1,
APPBP2, BICDL1, DOK2, MAPK10, RNASE3, ACTA2, ACOT11, MAGED2, TRD, CD320, SLC19A1, CHAC1, GARRE1, BLTP1, NBEAL2, MAST3, ADAM30, CALM1, KCNS1, BICD1, PPP1R7, AP1G2, CEL

Decreased expression (100):
- ABCF3 (ATP binding cassette subfamily F member 3)
- ABHD3 (abhydrolase domain containing 3, phospholipase)
- ACOT9 (acyl-CoA thioesterase 9)
- ACP2 (acid phosphatase 2, lysosomal)
- AHR (aryl hydrocarbon receptor)
- AIFM1 (apoptosis inducing factor mitochondria associated 1)
- ALG6 (ALG6 alpha-1,3-glucosyltransferase)
- ANKRD40 (ankyrin repeat domain 40)
- ANXA6 (annexin A6)
- ARID5B (AT-rich interaction domain 5B)
- ATXN2 (ataxin 2)
- B3GNT1
- BCL7C (BAF chromatin remodeling complex subunit BCL7C)
- CALM2 (calmodulin 2)
- CAPNS1 (calpain small subunit 1)
- CCNA1 (cyclin A1)
- CD302 (CD302 molecule)
- CDC42SE1 (CDC42 small effector 1)
- CHFR (checkpoint with forkhead and ring finger domains)
- CHRNB2 (cholinergic receptor nicotinic beta 2 subunit)
- CNR2 (cannabinoid receptor 2)
- COMMD8 (COMM domain containing 8)
- CPOX (coproporphyrinogen oxidase)
- CRY1 (cryptochrome circadian regulator 1)
- DENND4A (DENN domain containing 4A)
- DTWD1 (DTW motif tRNA-uridine aminocarboxypropyltransferase 1)
- EI24 (EI24 autophagy associated transmembrane protein)
- EIF2AK3 (eukaryotic translation initiation factor 2 alpha kinase 3)
- EPS15 (epidermal growth factor receptor pathway substrate 15)
- ERBIN (erbb2 interacting protein)
- FCHSD2 (FCH and double SH3 domains 2)
- GALT (galactose-1-phosphate uridylyltransferase)
- GCLM (glutamate-cysteine ligase modifier subunit)
- GINS1 (GINS complex subunit 1)
- GMPR2 (guanosine monophosphate reductase 2)
- GNG10 (G protein subunit gamma 10)
- GPATCH2 (G-patch domain containing 2)
- GSR (glutathione-disulfide reductase)
- GSTM3 (glutathione S-transferase mu 3)
- H1-4 (H1.4 linker histone, cluster member)
- IFNA17 (interferon alpha 17)
- INO80D (INO80 complex subunit D)
- KCTD20 (potassium channel tetramerization domain containing 20)
- KCTD9 (potassium channel tetramerization domain containing 9)
- KLHL12 (kelch like family member 12)
- LAMP5 (lysosome associated membrane protein 5)
- LOC642236
- LRRK1 (leucine rich repeat kinase 1)
- LSP1 (lymphocyte specific protein 1)
- LYRM2 (LYR motif containing 2)
- MAFB (MAF bZIP transcription factor B)
- MAGOHB (mago homolog B, exon junction complex subunit)
- MAPKBP1 (mitogen-activated protein kinase binding protein 1)
- MCTP1 (multiple C2 and transmembrane domain containing 1)
- MEST (mesoderm specific transcript)
- MFF (mitochondrial fission factor)
- MYO5C (myosin VC)
- NT5DC3 (5'-nucleotidase domain containing 3)
- NUCLEOLIN (nucleolin multifunctional protein)
- OR7E156P (olfactory receptor family 7 subfamily E member 156 pseudogene)
- PAK1IP1 (PAK1 interacting protein 1)
- PAQR4 (progestin and adipoQ receptor family member 4)
- PIBF1 (progesterone immunomodulatory binding factor 1)
- PIGK (phosphatidylinositol glycan anchor biosynthesis class K)
- PIGN (phosphatidylinositol glycan anchor biosynthesis class N)
- PRMT3 (protein arginine methyltransferase 3)
- PWP2 (PWP2 small subunit processome component)
- RAPGEF6 (Rap guanine nucleotide exchange factor 6)
- RARS1 (arginyl-tRNA synthetase 1)
- RPA2 (replication protein A2)
- RPS10P5 (ribosomal protein S10 pseudogene 5)
- RPS6KB2 (ribosomal protein S6 kinase B2)
- RRAGA (Ras related GTP binding A)
- SELP (selectin P)
- SIRT7 (sirtuin 7)
- SLC19A2 (solute carrier family 19 member 2)
- SLC50A1 (solute carrier family 50 member 1)
- SMARCAL1 (SNF2 related chromatin remodeling annealing helicase 1)
- SNX10 (sorting nexin 10)
- SNX15 (sorting nexin 15)
- SP140L (SP140 like nuclear body protein)
- SRP19 (signal recognition particle 19)
- STAU2 (staufen double-stranded RNA binding protein 2)
- SUZ12P1 (SUZ12 pseudogene 1)
- THAP11 (THAP domain containing 11)
- TIGAR (TP53 induced glycolysis regulatory phosphatase)
- TMEM184C (transmembrane protein 184C)
- TMEM53 (transmembrane protein 53)
- TRAM2 (translocation associated membrane protein 2)
- TRIM37 (tripartite motif containing 37)
- TRMT11 (tRNA methyltransferase 11)
- TSLIG2 (tRNA splicing ligase complex subunit 2)
- TTC13 (tetratricopeptide repeat domain 13)
- UGGT2 (UDP-glucose glycoprotein glucosyltransferase 2)
- USP6 (ubiquitin specific peptidase 6)
- VCPKMT (valosin containing protein lysine methyltransferase)
- WDR18 (WD repeat domain 18)
- YIPF5 (Yip1 domain family member 5)
- ZNF432 (zinc finger protein 432)
- ZNF85 (zinc finger protein 85)
